# spaglumic acid-7465

Organism: Homo sapiens
Source: Harmonizome dataset CMAP Signatures of Differentially Expressed Genes for Small Molecules
Set type: small molecule perturbation
Association: gene-small molecule associations by differential expression of gene following small molecule perturbation
Measurement: gene expression by microarray

Increased expression (98):
- ABCB9 (ATP binding cassette subfamily B member 9)
- APBB3 (amyloid beta precursor protein binding family B member 3)
- B9D2 (B9 domain containing 2)
- BCL2 (BCL2 apoptosis regulator)
- CEACAM3 (CEA cell adhesion molecule 3)
- CELSR3 (cadherin EGF LAG seven-pass G-type receptor 3)
- CENPO (centromere protein O)
- CES3 (carboxylesterase 3)
- CHST4 (carbohydrate sulfotransferase 4)
- CLTA (clathrin light chain A)
- COL1A1 (collagen type I alpha 1 chain)
- COL4A2 (collagen type IV alpha 2 chain)
- CPSF1 (cleavage and polyadenylation specific factor 1)
- CPT1A (carnitine palmitoyltransferase 1A)
- CTDP1 (CTD phosphatase 1)
- DNAH17 (dynein axonemal heavy chain 17)
- DNM1 (dynamin 1)
- DOCK6 (dedicator of cytokinesis 6)
- ENTPD1 (ectonucleoside triphosphate diphosphohydrolase 1)
- FBXL2 (F-box and leucine rich repeat protein 2)
- FGF2 (fibroblast growth factor 2)
- FLOT1 (flotillin 1)
- FUT6 (fucosyltransferase 6)
- GAMT (guanidinoacetate N-methyltransferase)
- GAS6 (growth arrest specific 6)
- GPATCH2L (G-patch domain containing 2 like)
- GPR21 (G protein-coupled receptor 21)
- GRTP1 (growth hormone regulated TBC protein 1)
- GSTM4 (glutathione S-transferase mu 4)
- HADHA (hydroxyacyl-CoA dehydrogenase trifunctional multienzyme complex subunit alpha)
- HEMK1 (HemK methyltransferase 1, mitochondrial release factors N(5)-glutamine)
- HLCS (holocarboxylase synthetase)
- HOXB5 (homeobox B5)
- IDS (iduronate 2-sulfatase)
- IRF2BP1 (interferon regulatory factor 2 binding protein 1)
- ITPK1 (inositol-tetrakisphosphate 1-kinase)
- ITPR3 (inositol 1,4,5-trisphosphate receptor type 3)
- KCNJ15 (potassium inwardly rectifying channel subfamily J member 15)
- KCNN4 (potassium calcium-activated channel subfamily N member 4)
- KDM8 (lysine demethylase 8 (putative))
- LOC390998
- MAGI1 (membrane associated guanylate kinase, WW and PDZ domain containing 1)
- MID1 (midline 1)
- MINK1 (misshapen like kinase 1)
- MPZL1 (myelin protein zero like 1)
- NDUFB8 (NADH:ubiquinone oxidoreductase subunit B8)
- NF1 (neurofibromin 1)
- NUP214 (nucleoporin 214)
- OAS3 (2'-5'-oligoadenylate synthetase 3)
- PAQR6 (progestin and adipoQ receptor family member 6)
- PBXIP1 (PBX homeobox interacting protein 1)
- PCDHGC3 (protocadherin gamma subfamily C, 3)
- PHC3 (polyhomeotic homolog 3)
- PLAUR (plasminogen activator, urokinase receptor)
- PLEKHA6 (pleckstrin homology domain containing A6)
- PRELID3A (PRELI domain containing 3A)
- PREX2 (phosphatidylinositol-3,4,5-trisphosphate dependent Rac exchange factor 2)
- PRKAR1B (protein kinase cAMP-dependent type I regulatory subunit beta)
- RAB40C (RAB40C, member RAS oncogene family)
- RAD54L2 (RAD54 like 2)
- RARA (retinoic acid receptor alpha)
- RCAN3 (regulator of calcineurin 3)
- RECQL5 (RecQ like helicase 5)
- REEP1 (receptor accessory protein 1)
- RNF122 (ring finger protein 122)
- RNF123 (ring finger protein 123)
- RTEL1 (regulator of telomere elongation helicase 1)
- RUNDC3A (RUN domain containing 3A)
- SFTPB (surfactant protein B)
- SH2D4A (SH2 domain containing 4A)
- SIPA1 (signal-induced proliferation-associated 1)
- SLC11A1 (solute carrier family 11 member 1)
- SLC1A7 (solute carrier family 1 member 7)
- SLC24A3 (solute carrier family 24 member 3)
- SORBS3 (sorbin and SH3 domain containing 3)
- SPOCK2 (SPARC (osteonectin), cwcv and kazal like domains proteoglycan 2)
- STAT5B (signal transducer and activator of transcription 5B)
- STC1 (stanniocalcin 1)
- TAF9B (TATA-box binding protein associated factor 9b)
- TAOK1 (TAO kinase 1)
- TBCD (tubulin folding cofactor D)
- TCP11L1 (t-complex 11 like 1)
- TIAM1 (TIAM Rac1 associated GEF 1)
- TP53I11 (tumor protein p53 inducible protein 11)
- TRAK1 (trafficking kinesin protein 1)
- TSC22D3 (TSC22 domain family member 3)
- TSC22D4 (TSC22 domain family member 4)
- TTC9 (tetratricopeptide repeat domain 9)
- TTLL3 (tubulin tyrosine ligase like 3)
- UMPS (uridine monophosphate synthetase)
- VARS1 (valyl-tRNA synthetase 1)
- VEGFA (vascular endothelial growth factor A)
- VEGFB (vascular endothelial growth factor B)
- WDTC1 (WD and tetratricopeptide repeats 1)
- WNT1 (Wnt family member 1)
- YIPF4 (Yip1 domain family member 4)
- ZBED1 (zinc finger BED-type containing 1)
- ZSCAN2 (zinc finger and SCAN domain containing 2)

Decreased expression (99):
- AARSD1 (alanyl-tRNA synthetase domain containing 1)
- AHDC1 (AT-hook DNA binding motif containing 1)
- AP1S1 (adaptor related protein complex 1 subunit sigma 1)
- AP4M1 (adaptor related protein complex 4 subunit mu 1)
- ARHGEF26 (Rho guanine nucleotide exchange factor 26)
- ASB6 (ankyrin repeat and SOCS box containing 6)
- BAGE (B melanoma antigen)
- BCCIP (BRCA2 and CDKN1A interacting protein)
- BPGM (bisphosphoglycerate mutase)
- C6orf47 (chromosome 6 open reading frame 47)
- CAPRIN2 (caprin family member 2)
- CCT6B (chaperonin containing TCP1 subunit 6B)
- CCZ1B (CCZ1B vacuolar protein trafficking and biogenesis associated)
- CFAP44 (cilia and flagella associated protein 44)
- CNGB3 (cyclic nucleotide gated channel subunit beta 3)
- CNNM4 (cyclin and CBS domain divalent metal cation transport mediator 4)
- COL4A5 (collagen type IV alpha 5 chain)
- CRADD (CARD and death domain containing adaptor protein)
- CTC1 (CST telomere replication complex component 1)
- DEAF1 (DEAF1 transcription factor)
- DFFB (DNA fragmentation factor subunit beta)
- DNMT3A (DNA methyltransferase 3 alpha)
- EMSY (EMSY transcriptional repressor, BRCA2 interacting)
- EPHA2 (EPH receptor A2)
- FAAP24 (FA core complex associated protein 24)
- FAM30A (family with sequence similarity 30 member A)
- FAN1 (FANCD2 and FANCI associated nuclease 1)
- FBXO3 (F-box protein 3)
- FBXO31 (F-box protein 31)
- FCHO1 (FCH and mu domain containing endocytic adaptor 1)
- FER (FER tyrosine kinase)
- FMO4 (flavin containing dimethylaniline monoxygenase 4)
- FPGS (folylpolyglutamate synthase)
- FSD1 (fibronectin type III and SPRY domain containing 1)
- GAB2 (GRB2 associated binding protein 2)
- GABPA (GA binding protein transcription factor subunit alpha)
- GCHFR (GTP cyclohydrolase I feedback regulator)
- H4C4 (H4 clustered histone 4)
- HEY2 (hes related family bHLH transcription factor with YRPW motif 2)
- HINFP (histone H4 transcription factor)
- HMOX1 (heme oxygenase 1)
- IL17RA (interleukin 17 receptor A)
- IL4R (interleukin 4 receptor)
- IRF6 (interferon regulatory factor 6)
- ITGA3 (integrin subunit alpha 3)
- KIFAP3 (kinesin associated protein 3)
- LHX1 (LIM homeobox 1)
- LOC642236
- LRRC61 (leucine rich repeat containing 61)
- MAGOHB (mago homolog B, exon junction complex subunit)
- MBOAT2 (membrane bound glycerophospholipid O-acyltransferase 2)
- MCOLN3 (mucolipin TRP cation channel 3)
- MED9 (mediator complex subunit 9)
- METTL25B (methyltransferase like 25B)
- MMP15 (matrix metallopeptidase 15)
- MTHFSD (methenyltetrahydrofolate synthetase domain containing)
- MYO1D (myosin ID)
- NKAIN1 (sodium/potassium transporting ATPase interacting 1)
- NPL (N-acetylneuraminate pyruvate lyase)
- ORAI3 (ORAI calcium release-activated calcium modulator 3)
- OSGEPL1 (O-sialoglycoprotein endopeptidase like 1)
- PAFAH1B2 (platelet activating factor acetylhydrolase 1b catalytic subunit 2)
- PAFAH2 (platelet activating factor acetylhydrolase 2)
- PAQR3 (progestin and adipoQ receptor family member 3)
- PDZD8 (PDZ domain containing 8)
- PFDN6 (prefoldin subunit 6)
- PGGT1B (protein geranylgeranyltransferase type I subunit beta)
- PGP (phosphoglycolate phosphatase)
- PIGZ (phosphatidylinositol glycan anchor biosynthesis class Z (Gwada blood group))
- PODXL2 (podocalyxin like 2)
- PRRG1 (proline rich and Gla domain 1)
- RAB3IL1 (RAB3A interacting protein like 1)
- RNF126P1 (ring finger protein 126 pseudogene 1)
- RPL13P5 (ribosomal protein L13 pseudogene 5)
- RPL23AP32 (ribosomal protein L23a pseudogene 32)
- SCML2 (Scm polycomb group protein like 2)
- SETD1A (SET domain containing 1A, histone lysine methyltransferase)
- SKA1 (spindle and kinetochore associated complex subunit 1)
- SLC16A2 (solute carrier family 16 member 2)
- SLC25A23 (solute carrier family 25 member 23)
- SLC68A1 (solute carrier family 68 member 1)
- SRD5A3 (steroid 5 alpha-reductase 3)
- STAG3L4 (STAG3 cohesin complex component like 4 (pseudogene))
- STARD5 (StAR related lipid transfer domain containing 5)
- STBD1 (starch binding domain 1)
- TFAP4 (transcription factor AP-4)
- THRAP3 (thyroid hormone receptor associated protein 3)
- TIMM22 (translocase of inner mitochondrial membrane 22)
- TMEM209 (transmembrane protein 209)
- TMSB15B (thymosin beta 15B)
- TPST1 (tyrosylprotein sulfotransferase 1)
- TRIM52 (tripartite motif containing 52)
- VAX2 (ventral anterior homeobox 2)
- VPS54 (VPS54 subunit of GARP complex)
- ZKSCAN4 (zinc finger with KRAB and SCAN domains 4)
- ZNF180 (zinc finger protein 180)
- ZNF302 (zinc finger protein 302)
- ZNF557 (zinc finger protein 557)
- ZNF668 (zinc finger protein 668)
